Organism: Homo sapiens
Source: Enrichr library Sciplex Drug Perturbation Signatures 2025
Set type: genes differentially expressed after treatment with a drug or compound
Resource: https://jaspar.elixir.no/

Up-regulated or higher (499):
CDK6, PACSIN2, ATF6, CCT4, CAPZA2, PCDH9, RPS15, TYW1, TAPBP, RPL12, RBBP8, BAZ1B, TSC2, PCSK5, HMGCS1, CHLSN, COX10, PPFIA1, PTAR1, SPATS2L, AP2S1, HSPH1, NOL10, CHID1, POLK,
ALDH1A1, TMPO, MICU1, TET2, KNTC1, CTSC, ELF2, KRT7, CHN1, SLC25A43, FBXO11, TSKU, ATP5F1A, SUMF1, DENR, ASCC2, GPAA1, BSG, AREG, TRIP12, ZFP36L2, LNPEP, NUBP2, LY6E, TGFBR3,
IFT140, CLPTM1, PPIL2, MACROH2A1, CEP350, MCM6, CRYBG3, LDHA, SARAF, EML4, LRRC41, CHMP2B, MKI67, ALDH3A1, CWF19L1, WDHD1, SPAG9, DIDO1, EEF2, SFT2D2, NT5DC1, MARK2, ARID1A, TUBB, RPL15,
CALR, HNRNPH1, FTL, DGKH, HIGD2A, DNAJC22, RPL30, CALM2, NUP88, GINS4, BCLAF1, NUP98, ANXA2, ENTPD4, PHIP, FADS2, DNAJA1, VEZF1, AUP1, NHS, ARL15, SOS1, EXOC7, EMC10, AGAP1,
CTNNB1, NF1, KPNB1, SLC7A11, IKBIP, AKR1B10, ALG3, KRT8, DLGAP5, MYRF, TGM2, RPS21, ITCH, REV3L, LGR4, MLEC, SMC1A, CATSPERB, PSMD8, RPH3AL, SMG6, RPL18, NAA25, AFTPH, SEPTIN6,
TMBIM6, PRRC2C, VPS4B, HORMAD1, MUSK, MSH2, STT3B, CAV1, RAPGEF1, PHF14, WASF2, LOC112694756, TPR, NAP1L1, GTF2IRD1, CTPS1, ANXA1, RNASEH1, PIBF1, GOLGA3, CD109, CANX, ATAD2, HDHD3, S100A4,
SDF4, SF3B2, ARHGAP18, PPIB, MAP7, CASK, FAT1, SLC3A2, SMYD3, EIF5AL1, RNFT2, YWHAZ, DDX17, HPRT1, LAMB1, CCDC57, OGFOD1, RPUSD3, SIPA1L3, HNF4G, CFAP97, NAPEPLD, MAP2K4, HNRNPUL1, CENPF,
HADHA, HDGF, GNAS, PARP6, CHAF1A, MORC4, MTREX, BECN1, RASAL2, RC3H1, ITGA6, R3HDM2, MIA2, RESF1, TSC22D2, CAPZB, GON4L, PLOD1, CMSS1, CKAP4, SHPRH, LONP1, PRKD2, ABLIM1, CUTC,
PKM, CAMTA1, GTSE1, SNX5, ZZEF1, CBX5, KRT18, KIF18A, SRSF3, MSI2, ARIH1, PLA2G4A, ZNHIT1, NAB1, PRKCA, GPC1, ATP6V0A1, IPO7, MYADM, ACO2, MYO10, CNTNAP3, MMADHC, RPS6, RRP7A,
BRCA1, TM4SF20, MAP3K11, SLC44A1, NUCKS1, CD81, CMIP, DENND1A, POC5, THOC2, VIM, GFM1, PIAS2, CTSD, ASXL2, PIP5K1A, TMEM41B, GOLPH3, UBL4A, MYH9, GALNT2, ATP2B1, STOM, GAPDH, RBBP7,
SEC61A1, ELOVL6, SYT1, DHFR, UGGT1, ZC3H4, KRT81, OGDH, TK1, ATP1B1, TCTN3, PLEC, POLA1, GLYR1, AKR1C1, SERINC5, RPS3, IPO9, AKR1C2, CLASP2, DCAF1, DSG2, ITPRIPL2, MRPL13, DPY19L1,
CSNK1G3, TLN1, YWHAE, ACOT9, PTK2, ROCK2, PLAA, TPD52L1, SLF1, TCP1, PUM1, MAP3K20, SEC31A, KAT6A, CLU, NRP1, NSMCE2, ARHGEF12, NTRK3, UACA, AAK1, BAZ2A, POU2F1, VDAC1, MZT2B,
DYNC1H1, GLG1, GPR39, DIAPH1, CCT7, CPLX2, DST, TUT4, MYO9B, CWC25, ST3GAL1, PRR12, ZDHHC5, ITPRID2, ATRX, CNNM1, PCM1, RBMX, PSMD1, S100A6, PFDN5, CARMIL1, SLC38A1, GPX2, PRRC2B,
RPLP2, SEC11A, CRTAP, MDN1, RAB34, ATRAID, DDOST, KTN1, TXNDC11, CUX1, KDM3B, DGKG, TMEM245, TRAPPC9, CST3, CDC42BPA, CDYL, MAP4, FDPS, RNF169, CEACAM6, KDELR1, GNPDA1, RSF1, PFN1,
CLDN2, GLIS3, LMNA, EHMT1, ABCC1, ASPH, NUMA1, ARHGEF11, ACTN4, STAT1, DNPEP, PDIA5, DHX37, CBR1, AKR1C3, KIAA1671, NEIL3, NFE2L2, SLC7A7, ALDH3A2, RPL37A, PLEKHA6, HECTD4, HSP90AA1, SCD,
CEP112, PDE10A, MPG, SHANK2, RSRC1, ITSN2, RANBP2, XPO4, VDAC2, YARS2, PPP2R2C, H3-3B, LDLR, DMWD, AVL9, HSP90AB1, MGST1, YWHAB, IGFBP3, YAF2, EMP2, UBR2, TCERG1, RPL11, HIPK2,
ZNF367, IGFBP4, SRGN, DHX15, FOXM1, KIFC3, PTPRJ, MCM7, MELK, ATP5F1B, SET, KIAA1958, RPLP0, EGLN1, PDS5A, NUDT5, MASTL, FANCI, SLC6A6, TUFM, TOP2A, PHACTR4, KRT19, MAP4K3, NRCAM,
PSMC4, DBF4, PRPF40A, NAP1L4, PRIM2, UBE2E3, MRPS7, IGF1R, NOD1, ENO1, RPN1, TMEM230, FLII, MCPH1, TXNRD1, IPMK, ANXA4, MAP3K5, SSH1, FGA, TCF7L2, AHNAK2, TACC1, RPLP1, MCM4,
TBCB, PCLAF, ACSL3, ATP5F1E, PHF20, RPL4, FAF1, MBD4, SLC12A2, NSD2, TIMM50, ARHGAP35, RNF43, DENND6A, UBE2R2, IMMT, UGDH, ANKRD11, TNPO3, SPTBN1, FAM219A, DTL, AGR2, TM4SF1, AFG2A,
SEC63, PLPP1, HSPA9, NGLY1, CENPP, SMC3, CRTC3, CHSY1, PDS5B, ANKRD13C, ORC3, DLG5, NCKAP1, KDM5C, RPL3, COX6A1, CUEDC1, SEC62, GNAI1, LGALS3BP, RASA2, PKN2, TGFBRAP1, ASAP1

Down-regulated or lower (499):
ABCC3, ABHD18, ABI2, ABTB3, ACACB, ACBD3, ACBD6, ACTR10, AEBP2, AKR1A1, AKT3, ALPK1, ANK3, ANKIB1, ANKRD44, ANO5, AOPEP, AP3D1, APBB2, APIP, ARFGEF1, ARFGEF2, ARHGAP10, ARHGAP26, ARHGAP29,
ARHGAP42, ARHGEF28, ARL5B, ARMH3, ASCC3, ASH1L, ATF7IP, ATG5, ATOSA, ATP6V1D, ATP9A, BAZ2B, BCL2L1, BICC1, BICD1, BIRC6, BMPR1B, BNC2, BRAF, BRF1, BTF3L4, CA12, CACNA1D, CACNG8, CALD1,
CAMK2D, CAMK2G, CAMKMT, CAPN2, CAPN7, CBFA2T2, CCDC14, CCDC91, CCND3, CCNL1, CD44, CDC42SE2, CDK13, CDKL5, CDR2, CEBPZ, CELF1, CEP128, CEP170, CEP95, CHD6, CHPT1, CLASRP, CLIP2, CMTM8,
CNKSR3, CNTN1, CNTNAP3B, COL27A1, COQ10B, CPNE8, CRIM1, CRK, CRLF3, CRY1, CSGALNACT1, CSNK1A1, CYB5B, CYFIP1, CYP20A1, DAPK1, DARS1, DCP1A, DDX46, DENND4A, DENND5A, DENND5B, DHRS3, DHX32, DHX57,
DIAPH2, DMXL2, DNAH14, DNAJC7, DNMBP, DOCK5, DUSP4, EFNA5, EHBP1, EPB41L1, EPS15, ERBIN, ERCC1, ERP29, ERRFI1, ETF1, ETV6, EVA1C, EVI5, EVL, EXT1, FAM107B, FAR1, FBL, FBXW8,
FCGBP, FCHSD2, FGD6, FHIT, FILIP1, FLNA, FMNL2, FNDC3B, FOXK1, FOXP1, FSTL4, FTO, GAREM1, GART, GBE1, GCC2, GCLC, GCLM, GFPT1, GIGYF2, GMDS, GNAQ, GNE, GOLGA4, GOLM1,
GOLM2, GOLPH3L, GOSR1, GOT2, GPATCH8, GPBP1, GPC6, GPR75-ASB3, GRAMD1A, GSR, GSTCD, GYS1, HADHB, HECTD1, HECW1, HERC1, HNRNPR, IBTK, IFT74, IFT81, IFT88, IGF2BP2, IGF2BP3, IL15, IL18,
IL1R1, ILRUN, INPP4B, INTS10, IQGAP2, ITGB1BP1, ITGB5, KANSL1, KATNBL1, KCNT2, KCTD1, KDELR2, KDM2A, KHDRBS1, KIF13A, KLF5, KLF7, KLHL22, KMT2E, KMT5B, KPNA6, KYNU, LAMA4, LARP1B, LARS1,
LIPH, LITAF, LMBR1, LMNB2, LPGAT1, LPP, LRP11, LRP1B, LRP6, LRRK1, LYN, MAGED1, MAML3, MAP3K14, MAPK10, MARCHF6, MATN2, MBD5, MDM2, MED13L, MEGF9, MEIS2, MEIS3, METTL16, MFF,
MFHAS1, MGAT5, MGLL, MKLN1, MLLT10, MLPH, MMAB, MON2, MORF4L1, MPRIP, MTCH2, MUC5B, MYO1D, MYO1E, MYO6, NBEAL1, NCOA1, NCOA3, NCOR1, NDEL1, NEDD4, NEDD4L, NFAT5, NFIA, NFIB,
NINL, NIPSNAP1, NIPSNAP2, NLK, NOVA1, NPLOC4, NPRL3, NR4A1, NR6A1, NRDC, NRG1, NRIP1, NT5C2, NTN4, NUBPL, NUDCD3, NUFIP2, NUMB, OLA1, OPHN1, OSGIN2, P3H4, PABPC1, PAK4, PALLD,
PAN3, PAPPA, PARD3, PARN, PATJ, PCDHB16, PCED1B, PCMTD1, PDE4D, PDE7B, PDXK, PEAK1, PGK1, PHC3, PHF21A, PHGDH, PI4KA, PIGB, PIGL, PITPNC1, PLEKHA5, PLEKHH2, PLK2, PLOD2, POLR2A,
PPP1R12A, PPP1R12B, PPP1R9A, PPP6R2, PREPL, PRKDC, PROCR, PRTG, PSD3, PSMD5, PTEN, PTER, PTGR1, PTPN12, PTPRK, PUM2, PUM3, QSER1, RAB1A, RAB3GAP2, RABGAP1, RAP1B, RAP1GAP2, RBFOX3, RBM39,
RBMS1, RBPMS, REPS1, RERE, RHEB, RHOT1, RHPN2, RICTOR, RIN3, RNF115, RNF19A, RNF213, RNF215, ROBO1, RORA, RPL27A, RPL29, RPL32, RPL36, RPL7L1, RPRD2, RPS10, RPS6KA3, RPS6KB1, RPS8,
RPS9, RPTOR, RRAS2, S100A11, S100PBP, SAMD8, SAP130, SBF2, SCFD1, SCRN1, SEMA3A, SEMA3C, SENP6, SEPTIN7, SEPTIN9, SERPINE1, SETD5, SETX, SFMBT2, SH3RF1, SHARPIN, SHLD2, SHTN1, SIN3A, SKP1,
SLC25A25, SLC25A26, SLC29A4, SLC2A3, SLC35F3, SLC36A4, SLC38A7, SLC39A11, SLC41A2, SLC4A7, SLC7A6, SLCO3A1, SMARCC1, SMIM14, SNAP25, SNTB2, SNX8, SOX4, SPATA7, SPIDR, SQSTM1, SRFBP1, SRPK1, SRSF4, SSR3,
ST7L, STRN, STXBP4, SVIL, SYAP1, SYMPK, TACC2, TANC2, TANK, TAOK1, TAOK3, TAX1BP1, TBC1D22A, TBC1D32, TBC1D5, TBC1D8, TBCA, TBL1X, TBX18, TCF12, TEAD1, TET3, TFPI, TGFBR2, THADA,
THSD4, TJP1, TLK2, TM9SF4, TMCC1, TMEM44, TMPRSS4, TMTC2, TNPO1, TNRC18, TNS3, TP53BP1, TPM2, TPM3, TPM4, TRA2A, TRAF3, TRAK1, TRIM24, TRIM37, TSEN2, TSPAN14, TTC28, TWSG1, TXLNG,
UBAP1, UBE2G1, UBE2H, UBE2K, UBE3C, UBE4A, UBN1, UBR5, UCK2, USP15, USP53, VAMP2, VCAN, VKORC1L1, VPS13B, VPS13C, VPS35L, VPS53, VPS54, VWA8, WDPCP, WRN, WWOX, WWP1, WWTR1,
XPO1, XPO7, XRCC5, YEATS2, YWHAQ, ZBTB20, ZBTB7A, ZC3H13, ZDHHC17, ZDHHC20, ZDHHC21, ZFAND3, ZFAND5, ZFC3H1, ZFHX3, ZFX, ZHX3, ZMYND8, ZNF33A, ZNF407, ZNF518A, ZSWIM5, ZSWIM6, ZSWIM7

Gene list: A549 IOX2 10NM 24H
